# Genes Up-Regulated In Expression In PC12 Cells With nonSUMOylatable AR112Q (KRKR) Upon Ligand Stimulation GSE50383

Organism: Mus musculus
Source: Enrichr library HDSigDB Mouse 2021
Set type: gene signatures collected for Huntington's disease research
Resource: https://www.hdinhd.org/

Genes (166):
Abcd3, Abhd10, Ablim2, Adarb1, Adcyap1r1, Adgra2, Aldh9a1, Amd1, Ankrd50, Ar, Araf, Arfgap3, Arhgap12, Arhgap44, Arl8b, Arrdc4, Atxn7l1, Avl9, Baiap2, Bmpr2, Bphl, Btrc, Bub3, C1galt1, Cacna1h,
Carmil1, Ccdc134, Ccdc66, Cdc37l1, Cdh2, Cdk19, Cdk8, Cdkn1b, Cebpb, Chst1, Clcn3, Clic3, Ctnnal1, Ctxn1, Daam1, Dapk1, Dbt, Ddhd1, Dgkq, Dip2b, Dipk2a, Disp3, Dnajb1, Dock9, Dop1b,
Dusp1, Dusp16, E2f3, Edem1, Edem3, Eif2ak4, Enah, Eri2, Ern1, Ets2, Exoc6b, Fads2, Fads3, Fam53a, Fbrsl1, Fbxo25, Fbxo28, Flvcr1, Fut8, Gadd45g, Galnt1, Gclm, Gk5, Gmds, Gna12,
Gnpat, Golga4, Gtf2f2, Hacd3, Hk2, Ier5l, Inpp5a, Isca2, Jun, Kcnip3, Kcnk12, Kctd16, Kdm4b, Krt18, Lrrc1, Lsm11, Med25, Mesd, Mfsd2a, Mir181c, Mir30b, Nek6, Neu1, Nfkbia, Nipsnap2,
Nmd3, Nrbp2, Olfml3, Otulinl, Paqr3, Pdcd6ip, Phldb2, Pla2g12a, Plxna1, Polr3b, Ppard, Ppfibp1, Ppm1l, Prex2, Psmd5, Ptprf, Qsox1, Rab31, Rab3gap1, Rad51c, Rapgef2, Rbm7, Rexo5, Rhbg, Rida,
Rogdi, Rpl4, Scrib, Sec22b, Sema4c, Sesn1, Setd7, Sgk3, Sh3rf1, Sipa1l1, Slc44a4, Slc4a7, Slc7a5, Slc8a2, Sort1, Spns2, Srm, Srp72, Srrt, Stx3, Stxbp5l, Synm, Tagln3, Tapt1, Tdrp,
Tex2, Tgfb3, Tiparp, Tle3, Tlnrd1, Tmem185a, Tmem38a, Txnip, Uxs1, Vapa, Vash2, Wdr1, Wnk2, Zfand3, Zfand5, Zfp36

Study: GSE50383
